SNX11
Homo sapiens, CM4AI KOLF21J CRISPRi Gene Perturbation Atlas, Harmonizome

Up-regulated genes (206):
AADACL4, ACKR1, ADCY4, AJM1, AKR1C8, AMPH, ANGPTL5, ANKRD30B, AOC1, APPL2, AQP3, ARSF, ASCL5, AWAT2, B3GNT8, BOLA1, C15orf62, C20orf144, C3orf85, C4orf33, CCDC185, CCR9, CD22, CDCP2, CELA2B,
CELF3, CERS6, CES4A, CIDEA, CIMAP1B, CKM, CLDN24, CLEC4C, CLEC4G, CLPTM1L, CNGB3, CNST, CNTF, COG3, COL6A5, COL8A2, COMMD3, COMP, COX8C, CRHBP, CRYGS, CSAG1, CYP2F1, DBH, DDX53,
DNAAF8, DNAI7, DRC5, DYTN, EIF1, EIF2S3B, EPGN, EPHX1, ERAS, ESPNL, FAM216B, FAM78A, FGF17, FRMPD1, GABRR2, GJA1, GJA3, GJD2, GP1BB, GPAT2, GPR150, GRHL3, GRID2IP, GSDMA, GUCY2F,
HHLA2, HTR2A, HUS1B, IFFO2, IL15RA, IL21R, INTS7, IRF5, ISL1, ITGA8, ITPKA, KATNAL1, KCNK15, KCNU1, LCN2, LGI1, LMOD3, LOXHD1, LRG1, LRRC25, LRRIQ3, LYNX1, MAB21L1, MAN2B1, MAP1LC3C,
MED4, MEP1A, MESP1, MIER3, MPC2, MPIG6B, MPL, MTA1, MUC22, MYOC, NAGA, NHS, NLRP6, NR4A3, NXPE1, OR10A5, OR14A16, OR2J3, OR3A3, OR52E5, OR5P3, OR7G2, ORM2, OSGIN1, OTOS,
OXER1, PANK1, PANO1, PANX2, PARP3, PATE4, PBOV1, PCDH8, PCDHA6, PDE6C, PDILT, PDK4, PKHD1L1, PLAAT4, PLB1, PODNL1, PPP1R3A, PRB2, PROZ, PRR23A, PSKH2, PTGDR2, PVRIG, RAP1B, RASGRP3,
RAX, REPIN1, RFX2, RNASE11, RNF17, RRAGB, RSPH4A, RTL5, RUVBL1, S100G, SAMD5, SCGB3A1, SEL1L2, SI, SIAH3, SKAP1, SLC25A2, SLC25A39, SLC25A45, SLC2A5, SLC2A6, SLC6A13, SLCO1B3, SMIM15, SMIM45,
SMU1, SOWAHA, SOX30, SPI1, ST18, ST6GALNAC1, SULT2A1, SUN3, SYNPO2L, TAS2R1, TEX101, TEX53, TFAP2C, THEM5, TLR8, TM4SF1, TMEM190, TMUB2, TNFRSF13B, TNFSF8, TRPM1, TSNAXIP1, TUBA8, TUBB1, UBQLN4,
VCX3B, ZC3H11B, ZNF556, ZNF627, ZNF629, ZNF705D
